Organism: Homo sapiens
Source: Enrichr library LINCS L1000 Chem Pert Consensus Sigs
Set type: genes differentially expressed after treatment with a drug or compound
Resource: https://maayanlab.cloud/sigcom-lincs/#/Download

Up-regulated or higher (247):
GSDME, GPRASP1, SCD, STAP2, PI3, RHOBTB1, MGLL, ZNF532, MLPH, SLC7A8, SMS, TFRC, MX1, VAT1, CBR3, ATP6V1B2, TSPAN1, CRYBG3, IFI16, CDCA4, ATP13A3, PTPRC, IMPA2, ITFG1, SYT1,
CDK1, TSPO, ARHGAP25, NEFH, GBP1, CCL20, WT1, EMP3, LYN, LGALS3BP, IFIT1, HBEGF, NQO1, UGCG, BEX1, ABCC5, ADCY9, CLC, ZWINT, VNN1, GPX2, LGR4, MSRB2, NT5E, PLAUR,
PITX1, LRP8, CDC42, CORO1A, AKR1B1, KCNN4, ZNF395, RNH1, OLFML2A, VSNL1, CAMK2N1, RHOBTB3, LTBP2, FN1, HSPA14, PLOD2, PLXNC1, LY96, CST3, NUPR1, SEMA3C, FTH1, S100A8, BMPR1A, STAT6,
TCN1, CD69, TRIM16, IGFBP3, MSL1, KLK7, TM9SF3, WNT5A, STX1A, VLDLR, AKR1C3, SELENBP1, CDH11, SRM, TMPRSS4, TPCN1, SERPINE2, LTB, G0S2, GALNT7, ZCCHC2, STAR, SFRP1, SLC31A2, GALNT12,
PRSS8, FBN1, IL1R1, TYRP1, HK2, SLC39A14, TBC1D9, PHLDA1, FST, MXRA8, TUFT1, SPART, VPS35, DDR2, FAP, PLPP3, FLRT2, SMARCA2, BASP1, S100A9, PRPS2, AHNAK, PIP4K2A, BST2, FCHO1,
YME1L1, CELSR2, CTSK, SGCB, AKR1C2, PDGFRA, C7, CXCL9, ACOT7, GPX3, SQOR, KCNJ15, ASAP2, CXCL10, SNX7, TGFA, PMM2, DCBLD2, AGRN, MRC2, ADAM8, ASPA, OLFML3, NME4, PLXNA1,
KLK10, CXCL8, HSDL2, WFDC1, DDX60, PIGB, GNAQ, ANP32B, COL1A2, NAV3, FBN2, ANGPTL2, ADGRL2, ESR1, NVL, MPZL2, SRC, MMP9, AHNAK2, PCYOX1, CSTA, GNA15, CTSZ, S100A7, MAFB,
CTSC, APH1A, WWTR1, SCML1, SPIN1, CAV1, CA12, LONP1, FOXL2, OSBPL1A, KIT, SUSD4, ENPP1, ARMCX2, NIT2, BID, VEGFA, ME2, PTGS2, PDGFC, SV2B, RAB5IF, IL7R, STAT1, LHFPL2,
PLAU, STS, SLC20A1, CD83, PRSS21, IFRD2, PPP3R1, WDR7, THBS1, ARHGEF2, RAD23B, COL16A1, SLC75A1, AK4, CCNE2, CA9, ENC1, BNC2, PBK, SERPINF1, DDX21, SHC1, IL1RN, LYZ, GPNMB,
PBX1, EVI2A, MNDA, IPO13, SLC25A24, MAPK6, CALD1, BACE2, CILP, DKK1, GOLGA8A, PLAT, IKBKE, PCNA, MEIS2, PLTP, MFAP2, TFF3, GGCT, ANPEP, QSOX1, LCN2

Down-regulated or lower (239):
NCOA1, PRF1, MSMO1, SERPINB9, MAGEB2, RBM38, KRT15, REG3A, ZHX2, TUBB2B, STIMATE, SV2C, FOXC1, SAP30BP, ZNF22, CCDC69, HMGN3, GZMH, WNK1, CLU, CLDN5, P4HTM, FTO, ELOVL5, TSPAN13,
GOLT1B, SLC4A1, YTHDF1, ARG2, OXTR, DRC9, ZNF711, KLK3, FAM117A, HLA-DRA, PSMD9, HTATIP2, PCCA, NUSAP1, MAGEA12, CSRP2, HLA-DRB1, CDKN2A, PDE4B, YBX3, HEY2, GPC4, AQP1, PGGHG, F12,
PTP4A3, SIRT3, GDE1, PMEPA1, SCN3A, CHN1, HSPA2, SPAG6, LDLRAD4, COCH, E2F2, MIA, ZNF226, SORBS1, COMP, ETNK1, FLI1, SEC62, QRSL1, ALAS2, TGFBI, CYP1B1, HBB, FGG, CYFIP2,
USP11, ALDH5A1, ZNF277, LYRM2, LBH, ACTA1, LSP1, GPX7, PLA1A, CCL21, CACNA1D, EFHC1, PAPSS2, GPATCH8, MCAM, NKG7, PF4, NOSIP, CXCL5, POP5, ATP5F1E, GNAS, ITGB4, ALDH1A2, PROM1,
CDO1, PSMB3, GNLY, TPPP3, CD8A, CCN1, MID1, CNR1, ACTB, CR2, COL18A1, EDNRB, SOSTDC1, FAXDC2, PRR7, COL9A3, RAI14, KCNN2, RABGAP1L, SMAD1, SELL, MBNL2, HBQ1, VCAN, PRDX2,
BUD31, PLAAT3, FABP7, OGFOD3, VPREB1, CHI3L2, TUBB2A, CDC20, ADGRG2, MED21, TMEM231, MSX1, DEPP1, PRKCH, SKI, KLRF1, SC5D, ZNHIT1, S100A10, TAC1, ABCB1, SYNM, POLG2, PACRG, ATP5MF,
MDM4, ATP5PD, LEPR, GABRP, PRPSAP1, SERPINB6, GNAI1, MXRA7, CHMP6, TRAPPC6A, AGTR1, FGF9, SCGB1A1, TCF7, TCL1A, XCL1, TLR4, CYBC1, NEDD9, CD3G, RUBCNL, MGP, DEF8, TYW2, TBC1D31,
FOXJ1, PQBP1, LBP, DNTT, TPST2, BPHL, ICAM2, MMP7, WBP2, ZBBX, ERGIC2, PODXL, LTF, CSGALNACT1, MDK, TNFSF10, SERPINA3, STK38L, HBD, SORBS2, MEF2C, FKBP11, LGR5, CD59, RPL14,
IKZF1, TXNIP, PCDH9, AAMDC, TAF9B, TMEM255A, IFT25, HMGN2, HOXB2, TARP, NDUFA6, UGT2B28, LYPD1, ERG, PON3, GAS2, CBY1, CD14, STK32B, INHBB, LRRC23, ISG20, MMP12, LAT2, BPGM,
MFAP3L, POLR2J, ECI2, NARF, SPOP, TBX2, PACSIN2, PIK3R1, FABP6, CP, PIP, TM7SF2, NELFCD, HSD17B8

Gene set: Erismo-Ester
